# Cloxacillin (sodium)_SNU-1

Organism: Homo sapiens
Source: Harmonizome dataset Tahoe Therapeutics Tahoe 100M Perturbation Atlas
Set type: drug perturbation
Association: gene-drug perturbation associations by differential expression of gene following drug perturbation
Measurement: gene expression by RNA-seq

Cloxacillin (sodium) perturbation in SNU-1 cell line (Tahoe Therapeutics)

Increased expression (100):
- AHNAK (AHNAK nucleoprotein)
- ZEB1 (zinc finger E-box binding homeobox 1)
- CRIM1 (cysteine rich transmembrane BMP regulator 1)
- ITGB1 (integrin subunit beta 1)
- ZNF608 (zinc finger protein 608)
- DSCAM (DS cell adhesion molecule)
- PDE4D (phosphodiesterase 4D)
- EEF1A1 (eukaryotic translation elongation factor 1 alpha 1)
- CAMTA1 (calmodulin binding transcription activator 1)
- ZFAND3 (zinc finger AN1-type containing 3)
- SOX6 (SRY-box transcription factor 6)
- ERO1A (endoplasmic reticulum oxidoreductase 1 alpha)
- PDGFC (platelet derived growth factor C)
- BMP2K (BMP2 inducible kinase)
- HDAC9 (histone deacetylase 9)
- MYOF (myoferlin)
- EML4 (EMAP like 4)
- UBR5 (ubiquitin protein ligase E3 component n-recognin 5)
- TJP1 (tight junction protein 1)
- ADAM10 (ADAM metallopeptidase domain 10)
- RBM39 (RNA binding motif protein 39)
- EVI5 (ecotropic viral integration site 5)
- GLS2 (glutaminase 2)
- TBL1XR1 (TBL1X/Y related 1)
- SSBP2 (single stranded DNA binding protein 2)
- ANXA1 (annexin A1)
- HSPA8 (heat shock protein family A (Hsp70) member 8)
- ASCC3 (activating signal cointegrator 1 complex subunit 3)
- OGA (O-GlcNAcase)
- PPP6R3 (protein phosphatase 6 regulatory subunit 3)
- KMT2E (lysine methyltransferase 2E (inactive))
- JMJD1C (jumonji domain containing 1C)
- YAP1 (Yes1 associated transcriptional regulator)
- PRELID2 (PRELI domain containing 2)
- KDM3A (lysine demethylase 3A)
- RTN4 (reticulon 4)
- PUM2 (pumilio RNA binding family member 2)
- APP (amyloid beta precursor protein)
- SCD (stearoyl-CoA desaturase)
- INPP4B (inositol polyphosphate-4-phosphatase type II B)
- HELZ (helicase with zinc finger)
- RLF (RLF zinc finger)
- NCEH1 (neutral cholesterol ester hydrolase 1)
- CNOT6L (CCR4-NOT transcription complex subunit 6 like)
- PPP2R2A (protein phosphatase 2 regulatory subunit Balpha)
- CDC73 (cell division cycle 73)
- SPTAN1 (spectrin alpha, non-erythrocytic 1)
- ATOSA (atos homolog A)
- MED13L (mediator complex subunit 13L)
- TRPM7 (transient receptor potential cation channel subfamily M member 7)
- ARIH1 (ariadne RBR E3 ubiquitin protein ligase 1)
- KMT2C (lysine methyltransferase 2C)
- EPS8 (EGFR pathway substrate 8, signaling adaptor)
- LPP (LIM domain containing preferred translocation partner in lipoma)
- DYRK1A (dual specificity tyrosine phosphorylation regulated kinase 1A)
- NCOA3 (nuclear receptor coactivator 3)
- NCKAP1 (NCK associated protein 1)
- MACF1 (microtubule actin crosslinking factor 1)
- TSC22D2 (TSC22 domain family member 2)
- EIF4A2 (eukaryotic translation initiation factor 4A2)
- XKR6 (XK related 6)
- SAMD4A (sterile alpha motif domain containing 4A)
- TMEM65 (transmembrane protein 65)
- HIVEP2 (HIVEP zinc finger 2)
- PDE4B (phosphodiesterase 4B)
- XPO1 (exportin 1)
- ZFC3H1 (zinc finger C3H1-type containing)
- NUP153 (nucleoporin 153)
- EXT1 (exostosin glycosyltransferase 1)
- MDM2 (MDM2 proto-oncogene)
- KAT6A (lysine acetyltransferase 6A)
- QKI (QKI, KH domain containing RNA binding)
- PCNX1 (pecanex 1)
- USP34 (ubiquitin specific peptidase 34)
- DIP2C (DIP2 acetate--CoA ligase C (putative))
- FMNL2 (formin like 2)
- CRY1 (cryptochrome circadian regulator 1)
- FAT1 (FAT atypical cadherin 1)
- DENND5A (DENN domain containing 5A)
- USP3 (ubiquitin specific peptidase 3)
- EGLN1 (egl-9 family hypoxia inducible factor 1)
- WAC (WW domain containing adaptor with coiled-coil)
- TFG (trafficking from ER to golgi regulator)
- RBM33 (RNA binding motif protein 33)
- ZNF638 (zinc finger protein 638)
- ARID1A (AT-rich interaction domain 1A)
- OGT (O-linked N-acetylglucosamine (GlcNAc) transferase)
- TGFBR3 (transforming growth factor beta receptor 3)
- ATP2C1 (ATPase secretory pathway Ca2+ transporting 1)
- CEP95 (centrosomal protein 95)
- BTAF1 (B-TFIID TATA-box binding protein associated factor 1)
- KDM6A (lysine demethylase 6A)
- ABCA5 (ATP binding cassette subfamily A member 5)
- IGF1R (insulin like growth factor 1 receptor)
- TRIO (trio Rho guanine nucleotide exchange factor)
- CHD7 (chromodomain helicase DNA binding protein 7)
- ERBIN (erbb2 interacting protein)
- TOP2B (DNA topoisomerase II beta)
- AUH (AU RNA binding methylglutaconyl-CoA hydratase)
- CORO1C (coronin 1C)

Decreased expression (100):
- GAPDH (glyceraldehyde-3-phosphate dehydrogenase)
- PTMA (prothymosin alpha)
- TPT1 (tumor protein, translationally-controlled 1)
- RPS6 (ribosomal protein S6)
- RPS8 (ribosomal protein S8)
- RPL35A (ribosomal protein L35a)
- RPL31 (ribosomal protein L31)
- RPLP1 (ribosomal protein lateral stalk subunit P1)
- PKM (pyruvate kinase M1/2)
- S100A6 (S100 calcium binding protein A6)
- RPS23 (ribosomal protein S23)
- PFN1 (profilin 1)
- RPS19 (ribosomal protein S19)
- RPL37A (ribosomal protein L37a)
- PABPC1 (poly(A) binding protein cytoplasmic 1)
- RBMS3 (RNA binding motif single stranded interacting protein 3)
- ACTG1 (actin gamma 1)
- RPL34 (ribosomal protein L34)
- RPL9 (ribosomal protein L9)
- RPLP0 (ribosomal protein lateral stalk subunit P0)
- RPS12 (ribosomal protein S12)
- RPL19 (ribosomal protein L19)
- RPL12 (ribosomal protein L12)
- RPL11 (ribosomal protein L11)
- B2M (beta-2-microglobulin)
- RPLP2 (ribosomal protein lateral stalk subunit P2)
- HSP90B1 (heat shock protein 90 beta family member 1)
- NUCKS1 (nuclear casein kinase and cyclin dependent kinase substrate 1)
- RPS13 (ribosomal protein S13)
- RPL26 (ribosomal protein L26)
- ARL4C (ARF like GTPase 4C)
- RPL36 (ribosomal protein L36)
- S100A9 (S100 calcium binding protein A9)
- RPS3 (ribosomal protein S3)
- TMSB10 (thymosin beta 10)
- TOP2A (DNA topoisomerase II alpha)
- EIF1 (eukaryotic translation initiation factor 1)
- MT2A (metallothionein 2A)
- RPL23 (ribosomal protein L23)
- POTEF (POTE ankyrin domain family member F)
- RPL32 (ribosomal protein L32)
- FTL (ferritin light chain)
- HSPB1 (heat shock protein family B (small) member 1)
- RPL7A (ribosomal protein L7a)
- ENO2 (enolase 2)
- ENO1 (enolase 1)
- CENPF (centromere protein F)
- RPL8 (ribosomal protein L8)
- RPS25 (ribosomal protein S25)
- PRDX2 (peroxiredoxin 2)
- RACK1 (receptor for activated C kinase 1)
- S100A10 (S100 calcium binding protein A10)
- MKI67 (marker of proliferation Ki-67)
- LDHA (lactate dehydrogenase A)
- RPS27A (ribosomal protein S27a)
- HSP90AA1 (heat shock protein 90 alpha family class A member 1)
- NBEA (neurobeachin)
- CCND1 (cyclin D1)
- RPL27A (ribosomal protein L27a)
- HSPD1 (heat shock protein family D (Hsp60) member 1)
- RPS16 (ribosomal protein S16)
- RPS17 (ribosomal protein S17)
- RPS11 (ribosomal protein S11)
- RPS14 (ribosomal protein S14)
- RPS21 (ribosomal protein S21)
- SMC4 (structural maintenance of chromosomes 4)
- RPL28 (ribosomal protein L28)
- RPS29 (ribosomal protein S29)
- RPL5 (ribosomal protein L5)
- RPS5 (ribosomal protein S5)
- TPI1 (triosephosphate isomerase 1)
- RPS27 (ribosomal protein S27)
- SERPINB1 (serpin family B member 1)
- RPL13A (ribosomal protein L13a)
- TXNRD1 (thioredoxin reductase 1)
- NAV2 (neuron navigator 2)
- RPS4X (ribosomal protein S4 X-linked)
- FOXP1 (forkhead box P1)
- RPS2 (ribosomal protein S2)
- SMC3 (structural maintenance of chromosomes 3)
- RPL27 (ribosomal protein L27)
- RPL7 (ribosomal protein L7)
- RPS10 (ribosomal protein S10)
- TUBB4B (tubulin beta 4B class IVb)
- RPS15 (ribosomal protein S15)
- CENPE (centromere protein E)
- NACA (nascent polypeptide associated complex subunit alpha)
- RPL18 (ribosomal protein L18)
- RPS24 (ribosomal protein S24)
- RPL17-C18orf32 (RPL17-C18orf32 readthrough)
- RPL36A (ribosomal protein L36a)
- S100A4 (S100 calcium binding protein A4)
- CCNI (cyclin I)
- RPL37 (ribosomal protein L37)
- MYL12B (myosin light chain 12B)
- TM4SF1 (transmembrane 4 L six family member 1)
- NQO1 (NAD(P)H quinone dehydrogenase 1)
- GCLM (glutamate-cysteine ligase modifier subunit)
- TPX2 (TPX2 microtubule nucleation factor)
- ARL6IP1 (ARL6 interacting reticulophagy regulator 1)
